# Piroxicam_A-427

Organism: Homo sapiens
Source: Harmonizome dataset Tahoe Therapeutics Tahoe 100M Perturbation Atlas
Set type: drug perturbation
Association: gene-drug perturbation associations by differential expression of gene following drug perturbation
Measurement: gene expression by RNA-seq

Piroxicam perturbation in A-427 cell line (Tahoe Therapeutics)

Increased expression (100):
- NLGN1 (neuroligin 1)
- DST (dystonin)
- OLR1 (oxidized low density lipoprotein receptor 1)
- ANXA1 (annexin A1)
- MKI67 (marker of proliferation Ki-67)
- RPS3 (ribosomal protein S3)
- LRRTM4 (leucine rich repeat transmembrane neuronal 4)
- SRRM2 (serine/arginine repetitive matrix 2)
- EIF4B (eukaryotic translation initiation factor 4B)
- MAP1B (microtubule associated protein 1B)
- RACK1 (receptor for activated C kinase 1)
- ERBB4 (erb-b2 receptor tyrosine kinase 4)
- CELF2 (CUGBP Elav-like family member 2)
- DPYD (dihydropyrimidine dehydrogenase)
- MARCHF4 (membrane associated ring-CH-type finger 4)
- ARID1A (AT-rich interaction domain 1A)
- SET (SET nuclear proto-oncogene)
- HDGF (heparin binding growth factor)
- DLC1 (DLC1 Rho GTPase activating protein)
- ANKRD12 (ankyrin repeat domain 12)
- CMIP (c-Maf inducing protein)
- CENPF (centromere protein F)
- ACTG1 (actin gamma 1)
- CCN2 (cellular communication network factor 2)
- RPS2 (ribosomal protein S2)
- SERPINB2 (serpin family B member 2)
- AKAP12 (A-kinase anchoring protein 12)
- BIRC3 (baculoviral IAP repeat containing 3)
- RIMS2 (regulating synaptic membrane exocytosis 2)
- PABPC1 (poly(A) binding protein cytoplasmic 1)
- EIF3A (eukaryotic translation initiation factor 3 subunit A)
- RPL23 (ribosomal protein L23)
- RPL3 (ribosomal protein L3)
- TMEM14C (transmembrane protein 14C)
- KMT2D (lysine methyltransferase 2D)
- TPI1 (triosephosphate isomerase 1)
- FAT1 (FAT atypical cadherin 1)
- RPL36 (ribosomal protein L36)
- MACF1 (microtubule actin crosslinking factor 1)
- RPS12 (ribosomal protein S12)
- EIF2S2 (eukaryotic translation initiation factor 2 subunit beta)
- HSPA8 (heat shock protein family A (Hsp70) member 8)
- DOCK1 (dedicator of cytokinesis 1)
- ATN1 (atrophin 1)
- EIF4H (eukaryotic translation initiation factor 4H)
- TRAPPC9 (trafficking protein particle complex subunit 9)
- TEAD4 (TEA domain transcription factor 4)
- PLK2 (polo like kinase 2)
- PFN1 (profilin 1)
- FLNA (filamin A)
- RPS8 (ribosomal protein S8)
- EEF1G (eukaryotic translation elongation factor 1 gamma)
- ZNF804A (zinc finger protein 804A)
- EPHA6 (EPH receptor A6)
- RPS19 (ribosomal protein S19)
- NR4A1 (nuclear receptor subfamily 4 group A member 1)
- PABPN1 (poly(A) binding protein nuclear 1)
- RPS7 (ribosomal protein S7)
- VPS72 (vacuolar protein sorting 72 homolog)
- EGR1 (early growth response 1)
- TPM3 (tropomyosin 3)
- PPDPF (pancreatic progenitor cell differentiation and proliferation factor)
- PRRC2A (proline rich coiled-coil 2A)
- RNF213 (ring finger protein 213)
- SMURF1 (SMAD specific E3 ubiquitin protein ligase 1)
- HMGA1 (high mobility group AT-hook 1)
- NR5A2 (nuclear receptor subfamily 5 group A member 2)
- ANKS1B (ankyrin repeat and sterile alpha motif domain containing 1B)
- SRRM1 (serine and arginine repetitive matrix 1)
- SLC7A11 (solute carrier family 7 member 11)
- SESN2 (sestrin 2)
- BNIP3 (BCL2 interacting protein 3)
- GPX4 (glutathione peroxidase 4)
- PSMA7 (proteasome 20S subunit alpha 7)
- RPL18 (ribosomal protein L18)
- EIF4G1 (eukaryotic translation initiation factor 4 gamma 1)
- BOD1L1 (biorientation of chromosomes in cell division 1 like 1)
- UBAP2L (ubiquitin associated protein 2 like)
- BABAM2 (BRISC and BRCA1 A complex member 2)
- ETV6 (ETS variant transcription factor 6)
- PTPRZ1 (protein tyrosine phosphatase receptor type Z1)
- RNPS1 (RNA binding protein with serine rich domain 1)
- KSR2 (kinase suppressor of ras 2)
- EPC2 (enhancer of polycomb 2)
- RPS26 (ribosomal protein S26)
- CSGALNACT1 (chondroitin sulfate N-acetylgalactosaminyltransferase 1)
- NEBL (nebulette)
- NFE2L1 (NFE2 like bZIP transcription factor 1)
- DRAP1 (DR1 associated protein 1)
- L3MBTL4 (L3MBTL histone methyl-lysine binding protein 4)
- INTS6 (integrator complex subunit 6)
- ITGB1 (integrin subunit beta 1)
- IP6K2 (inositol hexakisphosphate kinase 2)
- RERE (arginine-glutamic acid dipeptide repeats)
- NUMA1 (nuclear mitotic apparatus protein 1)
- PRELID1 (PRELI domain containing 1)
- CAPZB (capping actin protein of muscle Z-line subunit beta)
- SYNCRIP (synaptotagmin binding cytoplasmic RNA interacting protein)
- RPTOR (regulatory associated protein of MTOR complex 1)
- EEFSEC (eukaryotic elongation factor, selenocysteine-tRNA specific)

Decreased expression (100):
SLC2A3, VIM, GAPDH, HSP90B1, TMSB10, BIRC6, VMP1, ALDH1A1, HSP90AB1, TXNRD1, ERRFI1, ROBO2, AREG, HNRNPA2B1, FXR1, MGAT4C, MYL12B, USP34, CXADR, KDM3A, CCT4, EIF4A2, CANX, SMYD3, PDK4,
TMEM41B, CAMKMT, XPO1, STARD4, SEMA3C, ZBTB20, SEMA3A, CPOX, FBXO11, TBL1XR1, RAB1A, DKK1, RRM2, CTNNA1, VDAC1, MED13L, SPAG9, NAP1L1, ETNK1, TPT1, OGA, PGK1, MDM2, ZSWIM6, MKLN1,
SLC38A2, YES1, CDK17, CLTC, TAS2R14, MEMO1, MARCHF6, EIF1, SMCHD1, IGF2BP3, MAP4K3, PTMA, PUM2, BCAS3, GPHN, ADAM17, ACTR2, SLC38A1, SEC31A, PPP2R2A, HERC4, TNPO1, P4HA1, ASH1L, MBD5,
KRR1, AP3B1, SCD, ADGRG6, RICTOR, FBXL20, AKT3, PCNP, ZNF207, BIRC2, HNRNPA3, ATP2C1, MAP3K2, ZCCHC7, KPNA4, ATP1B3, RPL35A, RPS24, TRIO, CDK19, FNIP1, ATP5F1B, SPDYA, HNRNPR, GLG1
